# ADM

Organism: Homo sapiens
Source: Harmonizome dataset CM4AI KOLF21J CRISPRi Gene Perturbation Atlas
Set type: gene perturbation
Association: gene-gene perturbation associations by differential expression of gene A following perturbation of gene B
Measurement: gene expression by RNA-seq

adrenomedullin. The protein encoded by this gene is a preprohormone which is cleaved to form two biologically active peptides, adrenomedullin and proadrenomedullin N-terminal 20 peptide. Adrenomedullin is a 52 aa peptide with several functions, including vasodilation, regulation of hormone secretion, promotion of angiogenesis, and antimicrobial activity. The antimicrobial activity is antibacterial, as the peptide has been shown to kill E. coli and S. aureus at low concentration. [provided by RefSeq, Aug 2014] (NCBI Entrez Gene Database, 133)

Increased expression (183):
OXER1, LY6G6F, RAPSN, PTGFR, SSTR5, GFAP, CD300A, OR2J2, NME5, MRPL53, MBLAC1, FOXA1, BSND, CTRC, CHRND, UCN, ASB15, ZNF324B, TCP11, OR14A2, GALNT5, NLRP9, CD226, CD3E, NPR3,
PFKFB1, SMCO1, KIAA1755, IL18R1, CBL, ITIH6, TBX10, KISS1R, OR4D9, LGALS2, NR1H4, CD6, LTB, MYZAP, APOBEC3A, OR6F1, MGAT4D, MYH6, ALX4, OTOA, CCDC9B, LOC112694756, CCDC198, TAFA3, SMIM31,
H3C14, THSD8, DRC5, LRRC70, ABHD15, LAPTM5, COX4I2, USH1G, PCDHB12, TFPI, CHRD, CBLN3, DNASE2B, OVOL3, TLR6, LYLDT1, C1QL2, C1QTNF9, PIWIL3, C9, PGA3, LOC107986837, RAB7B, RIIAD1, IL18,
PCDHGA7, MEFV, C11orf16, FAM177B, F2RL3, HPX, SLC32A1, MAP3K19, GCOM1, LYL1, CLRN1, C11orf91, KLHL6, UBQLNL, LIME1, PCDH12, GOLGA8M, EOMES, CCDC78, LMX1B, PLA2G2C, LYPD5, KRT222, AKR7A3, PDCD1LG2,
SCNN1B, CLEC9A, ITGB3, ASTL, PCDHA11, HOPX, EFCAB9, OPRK1, BOLL, AMER2, STMND1, FKBP1C, RUFY4, PRSS55, OR8H1, IL12A, DCAF12L2, PPEF2, OR2AG1, AHSG, CDCP2, MBOAT4, ZMYND10, RBMXL3, LDHAL6A,
JAG1, CFAP144, CCNK, SNX22, GRID1, LHFPL1, KCTD15, HNRNPA2B1, LRRC26, ADRA2B, PI15, CITED1, ELL3, GIP, CALY, HIPK4, MUL1, POU3F4, NDUFB7, MAP3K1, AAGAB, RFT1, HHEX, SNORC, DRC11,
HSD3B7, GLRA2, RCN2, ZNF792, NBAS, TM9SF1, RAP1GDS1, UBE3A, GAS2L1, FMR1, TTC23, ASF1B, PIP4K2B, PNPLA8, SFMBT2, CSNK2A2, ZNFX1, ECD, EPS8L1, TXNDC9, NFU1, DNAJC11, SYNDIG1L, PTBP3, CASKIN1,
SCFD2, SIRAL1, RPL36, KLF12, DGKI, NSMCE4A, COXFA4, PHACTR4

Decreased expression (107):
CACNA1I, KLHL34, GDA, TMEM81, SGMS2, KCNAB3, ADM5, ABITRAM, TXLNB, PDE6G, AHRR, ICAM1, PHF21A, KBTBD11, SLC15A5, EPPIN, PRSS51, THEM6, DMRTC1, LCP2, IRF7, NR4A3, TNFSF9, CHRNG, COLEC10,
HPCAL4, ACTG2, KIF1C-AS1, CCDC68, TMEM229A, UBA7, MPL, CCDC17, AQP1, MEIS1, AMIGO1, BST1, ACSL5, MRAP, MLIP, TRIM17, AMH, PLAC8, RNF227, C2, CCL25, ZMYND12, TMEM179, CHRFAM7A, TLR2,
SPTBN5, PSMC5, CFAP58, TRIAP1, TUFT1, WNT5A, PSMC3IP, HSPG2, PIR, KLHL26, MYRF, ZWINT, RAD17, FAM133A, ATP6AP1, GIGYF2, HP1BP3, L3HYPDH, AP5B1, PKIG, DUSP8, VSTM2L, TDRD12, C1QTNF3, KAT2B,
GNMT, SLC20A1, BAIAP2L2, TMEM41B, BCL3, DDX60L, MSH4, KLF9, EIF4ENIF1, PDE2A, GLRX2, ABHD10, EMC3, LPGAT1, MRPL40, CASP10, GGACT, TRANK1, CDKN2D, MMS19, ZNF334, MAML2, NOL10, CCDC149, CRB2,
COL8A1, SRSF8, NSUN6, ZNF839, SKAP2, IRF2BP1, ZSWIM8
